Organism: Homo sapiens
Source: Harmonizome dataset Tahoe Therapeutics Tahoe 100M Perturbation Atlas
Set type: drug perturbation
Association: gene-drug perturbation associations by differential expression of gene following drug perturbation
Measurement: gene expression by RNA-seq

Increased expression (100):
AKAP12, EEF2, TXNRD1, PABPC1, HSP90AB1, COPA, GAPDH, ZCCHC7, RAD51B, LDHA, PTK2, EGR1, YWHAE, TRIO, CSDE1, RLIM, SEC31A, H1-0, EML4, USP34, SPRED2, TMBIM6, DIDO1, KLF6, CCNL1,
JMJD1C, KLF7, RBM39, ASH1L, AP3B1, JUN, SIPA1L1, VMP1, CAMKMT, RAB1A, BIRC6, PTPRN2, GATAD2B, UBAP2L, WASF2, RAB7A, EGFR, PCLO, SLC38A2, XRCC5, RERE, EXT1, SCD, ATP13A3, AKAP13,
SMURF2, EIF4B, LRPPRC, POLR2A, HERC4, ACTN1, PLS3, ENO1, FOS, VIM, SFPQ, DENND1A, KMT2A, HUWE1, BRAF, RPS4X, SERINC3, SMAD3, SRSF6, SRRM2, KMT2C, ANKRD36, SBNO1, TMED2, MARS1,
SYNE2, GORASP2, NABP1, FMNL2, DYNC1H1, ZKSCAN1, LATS2, UBC, ATP2C1, SUPT3H, RNF213, SRSF4, RASAL2, FLNB, RSL1D1, NF1, BICD1, WRN, GPHN, MSN, LRRFIP1, AKT3, MON2, NUP153, CCT4

Decreased expression (100):
TFPI2 YBX3 KTN1 ERRFI1 GRAMD1B HSP90B1 RPS2 RPL38 RPLP1 GBE1 CTTN RPS29 TMSB10 RPS21 HNRNPA2B1 MDGA2 NAP1L1 RPL9 ANKRD12 NIPBL EIF2AK2 ARID2 SLC2A3 PHF3 SEPTIN7
RPS19 SENP6 RPS6 RPS12 PTMA WWOX TPT1 XPO1 RPL12 RPS8 MYL12B ATP1B3 RRM2 RPS15 NLGN1 RPL6 ITGA2 CEP192 DCBLD2 SDK1 DNAJA1 RPL27 TPI1 NHS HBP1
HSPH1 TAS2R14 MIS18BP1 DENR ZFAND3 EIF5B STK4 NEMF HSPA5 RPLP2 BRWD1 RPL37A DDX17 SPTBN1 ATP5F1E WSB1 RPL7A ETV6 ITPR2 BMERB1 RPL30 RPS10 VAPB RPL37 ETNK1
APAF1 PPP3R1 CCND2 HNRNPU TAF15 ARPC3 MKI67 TFRC CKAP2 RIMS2 SPC25 GCC2 BRWD3 VAPA MAP3K2 UBE2D3 DCAF7 IGF2 GOLT1B QKI ZBTB20 MAGI2 PPFIA1 CHD4 STYK1

Gene set: Gefitinib_NCI-H23
Gefitinib perturbation in NCI-H23 cell line (Tahoe Therapeutics)
